# TYW3

Organism: Homo sapiens
Source: Harmonizome dataset CM4AI KOLF21J CRISPRi Gene Perturbation Atlas
Set type: gene perturbation
Association: gene-gene perturbation associations by differential expression of gene A following perturbation of gene B
Measurement: gene expression by RNA-seq

tRNA-yW synthesizing protein 3 homolog (S. cerevisiae). Wybutosine (yW) is a hypermodified guanosine at the 3-prime position adjacent to the anticodon of phenylalanine tRNA that stabilizes codon-anticodon interactions during decoding on the ribosome. TYW3 is the human homolog of a yeast gene essential for yW synthesis (Noma and Suzuki, 2006).[supplied by OMIM, Mar 2008] (NCBI Entrez Gene Database, 127253)

Increased expression (210):
NPPB, ADAMTS9, SLC6A7, PTH, MYL10, FAM181B, KLF9, GJB1, UMOD, APLN, TMEM212, OR2AG2, CCL5, PCDHGB3, HORMAD1, SOX18, TM4SF5, GLUD2, LAX1, TNFRSF13B, MYO7A, RBM11, SOX1, KCNJ1, PTH2,
CA14, KCNE4, PRSS36, MUC21, B3GNT8, BFSP2, THSD1, RXRG, PRSS21, OR2AJ1, TRPV6, PAX5, SLC22A13, SLC15A5, LYVE1, ARHGAP36, TUBB8, GPR22, TCAF2, UNC45B, SPDEF, SRL, OR1R1, SQOR, DDC,
OR10H5, MCHR2, CCER2, VN1R2, SRGN, TAF9B, PNMA8B, TMEM275, FAM240B, CIMIP2B, PPIAP39, C20orf204, EZHIP, CFAP276, SPDYE9, DUSP29, CGB3, FCMR, DYNLRB2, MROH5, EDAR, TRIM63, KRABD1, MAGEB3, PCDHA2,
TMEM229A, LOC390937, SYCP2, CLEC3A, OR51B2, SCRT2, LRRN4CL, OOSP1, IL1R1, UTS2, PRR4, SLAMF9, BHLHA9, DMBX1, HNF4A, KCNK7, HAVCR1, FAM177B, CPA5, PAGE4, CASP8AP2, GABRR3, TEX19, PCDH12, GRIN3B,
HOXD1, RNASE11, CH25H, BRDT, KLHL6, S100A14, AQP7, CXCR4, CYP2A6, TIGD3, JAKMIP1, GTF2A1L, RELN, KCNA2, GBX1, ETV3L, WNT2, LRRC24, LY6G6C, DMRTB1, GSDMC, CFH, SERPINB5, NMBR, PRPH,
SPATA9, LAMB4, FGB, SIGLEC11, B4GALNT1, VAV1, PRSS38, PRH2, PHOX2A, FNDC9, GP1BA, NUTM2B, ZPLD1, GREM1, EPX, TTC36, SLCO1C1, TMPRSS13, CHRM4, MMP3, LRRC74A, LRRC38, PPP1R3G, IL37, CACNG3,
CD22, PLA2G4D, NRGN, APOL3, GPD1, ECM1, NLRP8, CSF3R, ZNF648, VENTX, ENPP3, FGF11, CCK, FSCN3, H2AC13, TATDN3, PIMREG, SQSTM1, HNRNPH3, IFI27L1, DYNC2I2, TRAPPC2, MFSD1, ZNF268, PAFAH1B1,
KRIT1, DIPK1C, DOCK5, LRRC27, COL5A3, UBE2F, NEDD1, FUNDC2, SYNPO2L, FAM184B, AHNAK, RPL34, CTCF, PPBP, C2orf68, STX16, SH3GL1, RARS2, MTMR1, LEO1, PFDN6, AP2M1, BTN2A1, BAP1, GORASP1,
SAMD3, PAQR3, DDX19B, PJVK, NME9, TTC19, PREX2, FZD5, CRYAB, FAM53A

Decreased expression (109):
PNCK ATXN7L2 TXLNB IL2RA TSGA10IP HRG CATSPERD OR2A14 C1QTNF1 PCDHB4 PROZ TTC23L ST18 DUSP9 RHOXF1 NPIPA8 USP50 TMPRSS11E SLC6A2 FAM167A TBX22 GABBR2 COX7A1 AZGP1 OPRL1
ACOT1 RFPL2 PCDHA1 NPAS4 FADS6 PCDHGA7 CCDC183 MUC16 RBBP8NL GARIN1A ATP10B PPP1R14C FLRT3 CDH17 ART4 AMH JAML ADAM29 ITPRID1 BTNL8 ANKRD63 HLA-DMB CD300LF PPP1R27 MEGF11
PPP1R9B CA4 MOGS AVIL HS6ST2 ZFP82 MAP1S TMC6 IFRD1 ALG9 RAB6A CREBL2 SYNPO2 SHC3 DPYSL5 PRMT2IP DNAH8 WDR74 TMEM147 PCDHB5 FAM111A XKR4 TP73 TYW3 THRB
FUBP3 SLC35E1 CD55 CRLF2 HSD17B2 RIMS2 RNF31 ARHGAP4 PSPH EOLA1 CUTA SDHA LARP1B KIN WDPCP SLC35E4 IFNAR2 RIPOR1 SAE1 NPAS3 BRAT1 SPINT1 NUP42 CDK16 GRID2
RNPC3 BICRA EIF2S1 HIP1R OR2A7 CCDC196 ZNF25 SPINK2 FGF20
